Organism: Homo sapiens
Source: Enrichr library LINCS L1000 Chem Pert Consensus Sigs
Set type: genes differentially expressed after treatment with a drug or compound
Resource: https://maayanlab.cloud/sigcom-lincs/#/Download

Up-regulated or higher (248):
TGFBR2, ALDOC, S100A10, PAPSS2, EBP, CSTB, TMEM45A, SPRR1A, HCK, TSC22D3, MSMO1, SERPINB2, CEACAM5, DHCR7, NDRG1, IER2, ATP2B4, SRD5A1, RAD23B, S100P, TRIM2, KRT6A, FDFT1, CYB5A, SQLE,
SREBF2, SKAP2, VAT1, HBP1, TKT, KLK11, EPHB3, APOD, SPRR1B, TCN1, KDELR3, UNC13B, FSCN1, TNC, IMPA2, PNPLA3, SLC12A2, HPGD, IL1RN, PPP3CA, LGALS4, S100A8, CXCL14, SPARC, NCOA3,
MGLL, AHNAK2, TFF1, CD36, KLF2, SPINK4, LYZ, ARHGAP32, MVD, TMSB15A, HSPA2, S100A14, ZMIZ1, ATP9A, ECM1, FASN, KRT14, PJA2, CFD, MVK, TMEM97, ERG28, OSBPL8, LYPD3, BNIP3L,
CDKN1B, PDZK1IP1, LPL, KRT1, CA2, TUBB2A, SLC2A6, PIK3C2B, AK4, CAMK2N1, TFPI, HMGCS1, GLUL, MORF4L1, KCNN2, PITX1, CST3, FABP5, OAZ1, GMDS, TYROBP, TUBA1A, SEC24D, KHDRBS3, LDLR,
NREP, LGR4, CLIC3, SCGB2A2, SCML1, ACAT2, PTPRZ1, SERF2, PANK3, FUT3, MAN1A1, SPRR3, SCEL, MXI1, MGST3, PLEK, SH3BGRL, CCNG2, POF1B, SERPINB3, BHLHE40, SLC25A1, VSNL1, SLC6A8, G6PD,
NEBL, MAB21L2, ASPH, SMPDL3A, GALNT6, PKP1, SPRR2B, IDH1, LAD1, ME1, CSTA, MCL1, MAPK6, CEACAM6, RAP2A, PHLDA2, FDPS, TMEM164, BBOX1, CREB3L1, GDI2, SCD, GSTA4, LSS, TSPAN8,
GREM1, S100A7, DBI, SPINK5, RHCG, ZNF185, SREBF1, NCF2, TXNIP, NRGN, CARHSP1, WIPI1, ENO1, PGD, ELOVL6, CRABP2, JUND, CALML5, DSC2, DSC3, FADS2, MMD, CIAO3, P4HB, TOX3,
ANG, S100A9, AACS, ARG1, FUT6, MID1IP1, SC5D, CRCT1, XBP1, RNASET2, KRT15, IDI1, CTSC, AQP3, AMMECR1, DHCR24, PGK1, DSG3, MREG, PI3, PRSS3, LPIN1, AHNAK, SLC6A14, EMP2,
LY6D, HMGCR, CLCA2, KRT6B, PTX3, SERPINB5, GPX2, TM7SF2, KRT16, TAGLN2, CALML3, FGFBP1, RDH11, CYP51A1, FADS1, PKM, MAFB, TRIM29, DPYSL2, HSD17B7, SERPINB4, ACSL1, PNRC1, SMAGP, SFRP1,
NSDHL, WNT5A, TGFBR3, FAR2, DDIT4, LIPA, CETN2, LPCAT1, PIK3IP1, SLURP1, ROBO1, TMPRSS11E, INSIG1, FABP4, INSM1, ACLY, NDRG2, MARCKS, CRYBG1, COXFA4L2, DSG1, HOPX, ZNF750

Down-regulated or lower (247):
ACAT1, AGPAT5, HOXB2, GLS, ALDH1A1, OLFML2A, SMYD2, DDX10, GZMA, MAST4, SERPING1, UTP14A, IRF1, CFAP298, CFB, ALOX5, CRY1, SLC20A1, GADD45A, IFRD1, PODXL, ABCG1, NOC3L, GPX7, JPT2,
GBP1, HSPH1, MAGEA3, TNFAIP2, NNMT, BRD4, RGS2, CPB1, ZSCAN18, MT1M, PDE4D, SLC26A2, DLC1, ANKRD11, NR3C1, CXCL9, KRT81, MYOF, PARP12, APOBEC3G, PLK2, KRT7, TFAM, SLC7A1, AEBP1,
COL4A3, ARG2, SCG5, ESR1, FBXO21, MAGEA6, HBEGF, TPD52, RCBTB1, HSPB8, MET, PRAME, FAS, ABAT, TAGLN, BTG3, MT1F, CCN2, POSTN, ZNF331, PFKM, PRKCZ, CCN1, FOSB, ZMAT3,
PWP2, CXCL13, GAD1, GBP2, GATA2, COL4A5, STC2, P3H2, RPIA, RERE, ADGRF5, MAMLD1, TAP1, MYC, DUSP2, TNS3, RELB, ZBED2, MYL9, MOK, NAXD, CTPS1, IL6, ZNF239, RND3,
RCAN1, LIF, ATP13A3, ITM2A, GZMB, RBP1, FAM216A, BST2, FBLN5, ISYNA1, ABCC5, PSTPIP2, BOP1, EIF5B, TGFBI, CXCL11, PUS7, FHL2, ASRGL1, MCCC2, GRIA2, ID1, AHI1, SNX10, AGO3,
CCL2, RBBP8, AKR1C3, MICAL2, FXYD5, SERPINE1, KRT18, HLA-DQA1, LRPPRC, CP, TRAPPC3, MXRA5, NXN, HDAC9, BAG2, COL3A1, SLC38A1, ARMCX2, ALDH1A3, ODC1, FZD6, PLAAT3, CD38, PLPP1, PABPC4,
FUCA1, ALG8, CXCL10, GNL2, MTERF3, SLC39A14, SNX1, WWTR1, TPM1, PLCE1, LEF1, ZIC1, NEDD9, ID3, MRTO4, SOX17, KANK1, MID1, SERPINB9, BIK, MT1G, ALDH1A2, ATF3, PNMA8A, GNA11,
DNAJC6, WT1, CAV1, SNAPC1, RUVBL2, TRIT1, KAZN, CD2, CD320, MRPS2, FOLR1, SNAPC5, IDO1, CD8A, COL4A6, NOP2, CAP2, ICAM2, COL11A1, PKP4, EIF4G3, COL4A1, POU2AF1, CLU, AMOTL2,
U2SURP, PLAAT4, COL2A1, CCP110, DDX56, SLC7A5, LGALS3BP, TGFB2, TIMM13, TFPI2, ASNS, IGHMBP2, POLR2H, ZNF211, DUSP14, RRP1B, MECOM, POLR2I, SIK3, EEF1E1, MYH10, USP47, SLC22A5, PCP4, FOSL1,
DNM1L, EFHC1, EFEMP1, MICB, PFN2, LAMP3, MZB1, PTPRM, PSMB9, CCDC86, LBH, AXL, KCNN3, BIRC3, WDR3, LUC7L3, DRAP1, EDN1, SIK1, SCUBE2, CDKN1A, TRAF3

Set: Atorvastatin
